Gene list: BRAF overexpression human GSE46801 sample 1951
Species: Homo sapiens
Database: Enrichr library Gene Perturbations from GEO
Study: GSE46801
Set type: genes differentially expressed after knockdown, knockout, mutation or overexpression of the named gene
Resource: http://www.ncbi.nlm.nih.gov/geo/

Up-regulated or higher (388):
ABTB3, ADAM19, ADAMTS1, ADAMTS5, ADAMTS9, ADGRF4, ADGRG2, ADGRL4, ADRA2A, AKAP3, ALDH1A1, ALDH1A3, AMY1A, ANGPTL4, ANKRD6, ANO4, ANTXR2, APCDD1L, APOD, AREG, ATP2B1, ATP6V0D2, AXL, B3GNT5, BCAT1,
BEX1, BIRC3, BMP2, BMP6, BNC1, BTC, BTNL8, C3, C3AR1, C6orf141, CADPS, CCL20, CCNA1, CCR1, CD1D, CD53, CD55, CD58, CD74, CDCP1, CDH19, CDKN2B, CEMIP, CEMIP2, CHGB,
CHRDL1, CHRNA9, CHST1, CHST15, CHST6, CIITA, CLCF1, CLEC5A, CLMN, CLMP, CMKLR1, CNIH3, CNTN3, COL22A1, COL6A3, COL8A1, COL9A3, CORO2B, COXFA4L3, CPE, CTSC, CTSG, CXCL3, CXCL5, CXCL8,
CXCR4, CXXC5, CYB5R2, CYP1B1, CYP27C1, DAPL1, DAW1, DCBLD1, DCN, DCSTAMP, DGAT2, DGKA, DIRAS3, DMBT1, DNER, DSEL, DSP, DUSP1, DUSP5, EDNRA, EFNB2, EGR1, EGR2, EGR3, EHF,
ELAPOR2, EPHA4, EPOP, ERCC1, EREG, ERRFI1, ESR2, F3, FAM131B, FBXL21P, FGF13, FLJ36848, FLNB, FLRT3, FMNL2, FN1, FOSL1, FOXO1, FOXQ1, FREM2, FZD8, GAL, GALNT4, GAP43, GCNT4,
GEM, GFPT2, GJB2, GLDC, GPAT3, GPR158, GPR39, GPR88, GRB14, GRIA3, GZMB, H2BW4P, HCP5, HEY1, HHIP, HLA-DMA, HLA-DMB, HLA-DPA1, HLA-DQA1, HLA-DQB1, HLA-DRA, HLA-DRB1, HLA-DRB4, HLA-DRB5, HMGA1,
HMGA2, HS3ST3A1, HS3ST3B1, HYAL1, IGFBP3, IL11, IL13RA2, IL1A, IL1B, IL1R1, IL33, INHBA, INSC, ISG20, ITGA2, ITGA3, ITGA5, ITGA7, KCNK2, KCNMA1, KCNN4, KDR, KIAA0040, KLF4, KLF7,
KLHL4, KLK6, KYNU, LAMB3, LECT2, LEF1-AS1, LIF, LINC00113, LINC00973, LINC01516, LOC100133583, LOC100288985, LOC100505584, LOC100507507, LOC100510495, LOC727916, LONRF2, LRAT, LRFN5, LRRC10B, LTBP1, LTBP2, LURAP1L, LYZ, MGLL,
MIA, MIR100HG, MLLT11, MMP1, MMP10, MMP16, MRGPRX4, MRO, MT1E, MT1F, MT1H, MT1HL1, MT1X, MT2A, MYH15, MYOZ2, NAGS, NALF2, NDP, NEFL, NEFM, NFKBIA, NGFR, NIM1K, NLRP10,
NMNAT2, NNMT, NPTX2, NRCAM, NRP1, NRXN3, NT5E, NTM, NTN4, NTNG2, NTRK2, NTS, NUAK1, OASL, OCIAD2, ODC1, OK/SW-CL.36, OLFML3, OSR1, PALM2AKAP2, PAPPA, PAPSS2, PAQR5, PARM1, PCDH17,
PCDH9, PCSK5, PDGFC, PDLIM4, PI3, PIK3R5, PLA2G7, PLAUR, PLD5, PLEK2, PLPP4, PMAIP1, PMEPA1, PODXL, PORCN, PPP1R14C, PRDM1, PRR4, PRRX1, PRSS2, PRSS3, PRSS3P2, PSME4, PTGES, PTPRZ1,
PTX3, PXDNL, RAB27B, RAB3B, RAB9B, RAC2, RAP1GAP2, RGS17, RNF128, RNF175, RORB, ROS1, RPS6KA1, RTN1, RUBCNL, S100A1, S100A16, S100A2, S100A6, S100A8, SAA2, SALL1, SCG2, SCG5, SCRG1,
SDC2, SDC4, SEC14L2, SEL1L3, SEMA3A, SERPINA3, SERPINB2, SERPINB8, SERPIND1, SERPINE1, SERTAD1, SERTM1, SETBP1, SH3BGRL3, SHE, SLAIN1, SLC12A8, SLC20A1, SLC22A4, SLC26A2, SLC5A3, SLC7A11, SLC9A7, SLIT2, SMAGP,
SMIM3, SMOC1, SOX11, SOX9, SPINK5, SPOCD1, SPRY4-IT1, SQOR, SRPX2, ST8SIA4, STC1, STEAP1, STEAP3, SYT1, SYTL5, TAC1, TAFA2, TAGLN3, TBC1D8, TBX15, TBX21, TCIM, TCN1, TENM1, TFPI2,
TGFA, TGFBI, TIMP1, TLR2, TM4SF1, TMCC3, TMEM158, TMEM200A, TMEM45A, TMEM45B, TMT1B, TMX4, TNC, TNFAIP6, TNFRSF1B, TNFRSF21, TNFSF15, TNFSF4, TPH1, TRAF1, TREM1, TRMT6, TSPAN13, TWIST1, UBALD2,
UCP2, UNC13A, UNC5D, USP53, VAT1L, VCAN, VEGFA, WFDC3, XKRX, ZEB1, ZMIZ1-AS1, ZNF185, ZYX

Down-regulated or lower (212):
ABCB5, ACP5, ACSF2, ADAM23, AMOTL2, ANLN, APOBEC3B, ARHGAP11A, ARHGAP42, AS3MT, ASPM, B3GALNT1, BCHE, BIRC5, BLM, BRIP1, BUB1, BUB1B, C10orf90, C4orf54, CA14, CABLES1, CAP2, CARD16, CASP1,
CCDC171, CCL18, CCNA2, CCNB1, CCNE2, CD302, CD36, CD83, CDC7, CDCA2, CDCA3, CDCA5, CDCA7, CDCA7L, CDCA8, CDH1, CDK1, CDKN3, CENPA, CENPE, CENPF, CENPU, CENPW, CEP55, CFAP61,
CFHR1, CRISPLD1, CTSH, CTSK, DACT1, DCT, DENND2A, DEPDC1, DEPDC1B, DEPDC7, DHFR, DIAPH3, DIPK1C, DLGAP5, DOK5, DPP4, DTL, EFHD1, EHHADH, ENPP2, EPR1, ESRP1, EXO1, FAM111B, FAM149A,
FAM174B, FANCB, FCRLA, FOXM1, GALM, GALNT3, GINS1, GRK3, GYG2, H1-1, H3C11, HAGLR, HES6, HJURP, HMMR, HMMR-AS1, HSPA2, HTR2B, IGSF11, IL17D, IP6K3, ITGA4, ITM2A, KCNJ13, KCNJ5-AS1,
KIF11, KIF14, KIF15, KIF18A, KIF18B, KIF20A, KIF4A, KIT, KNL1, KRTAP19-1, LINC00518, LINC00589, LINC01116, LMNB1, LNP1, LOC100505498, LOC100505912, LOC100506267, LOC100507424, LOC101929450, LOC283454, LOC729680, LRRC2, LRRN4CL, MAD2L1,
MAL, MAL2, MBOAT1, MCM10, MCM2, MELK, MITF, MKI67, MND1, MOB3B, MTUS1, NCAPG, NCAPG2, NCAPH, NDC80, NEIL3, NEK2, NEURL1B, NPM2, NRG3, NUF2, NUSAP1, OSBPL1A, PAG1, PAQR8,
PBK, PCLAF, PDLIM1, PIK3C2B, PIMREG, PIR, PLA1A, PLK4, PLSCR4, PLXNC1, PRC1, PRDM7, PRKAG2-AS1, PRKCB, PTGFRN, RAB33A, RAD51AP1, RHOBTB1, RHOJ, RRM2, SACK1D, SEMA6D, SGCD, SGO2, SHCBP1,
SLC16A10, SLC45A2, SLCO4A1-AS1, SNX10, SPAG5, SPC24, SPC25, SPIN4, ST6GALNAC3, SUSD5, SYK, TACC3, TAF4B, TCEAL7, TCF19, TEX41, TLR3, TMEM132D, TMEM255A, TMSB15A, TNFSF12, TNS1, TOP2A, TPX2, TRAM1L1,
TRIM6, TRIP13, TRPM1, TTK, UBE2C, UBE2T, WFDC1, WIPF3, ZC3HAV1L, ZNF280B, ZNF367, ZNF704
